Silenced gene: PAF1
Species: Homo sapiens
Database: CM4AI KOLF21J CRISPRi Gene Perturbation Atlas, Harmonizome

Up-regulated genes (342):
TBC1D3L ZNF366 GSTM4 DUSP26 ABCG8 ZFPM2 IL1R1 FAM86B2 GPNMB GABRB2 SLC7A14 CSF3R ITGAM ZNF570 KANSL1L MYH11 NUP205 ZNF624 GSDMA KCNH6 RASD2 RBM46 SYNPO DDX39A NCOA5
SCGB1A1 ARHGAP36 OSTN TDRD6 CFAP53 INPP1 ARID4A RNF103 KIF18B DSTYK PLAT TMEM63C ADCYAP1R1 VMAC GTF3C4 A3GALT2 MBLAC1 PSME4 SLC51B PNLIPRP2 SLCO1C1 EXOC5 HAL MGAT4D LTC4S
ECSCR LENG9 CACNA1F IL1R2 ASMT EFCAB7 ANAPC2 ITLN2 GPR82 SPMIP8 ATP2B4 LOC124905976 CLCC1 EPHA10 NGFR LMOD2 MISP3 CSMD1 KRTAP13-4 TRPT1 GRK6 RENBP NFKBIA NXNL2 TCL1A
VTA1 C1orf216 SMIM17 ATP5MGL RGS7BP GALNTL5 PABPC4L H4C2 FAM24B GRIN3A TMPRSS6 RASGRF1 LAMP5 TMEM272 NHERF1 TSHZ1 CLDN23 ASB14 CFAP52 SERPINA5 C9 PSD2 PDZRN3 RGPD5 ZBTB16
ATP2B3 RPS12 YDJC CHST1 TUBB1 EXOC3L2 TRPC7 PPP2R3A AGTR1 TM2D2 PRTN3 ERAL1 TMEM240 STAR ANXA3 SLC38A3 TSR3 BIN1 C7orf57 SACK1A TBX20 MOGAT3 HNRNPA1L2 UPP2 NLRC3
SPMIP6 CNIH4 FRMPD1 PMP2 PDCL2 GSC FAM163A RBM44 FKBP1C CRIP1 PIAS2 MTFP1 TLR7 TMEM179 SERPINA11 MTMR2 CHI3L2 MYH15 RRH CSTL1 ALG1L2 NLRP9 ABRACL BAIAP2 DEDD2
SLC52A1 CCDC183 LOXHD1 SCN3A TPH1 LIME1 RSPH14 SP140 GTF3C1 FAM174A MUC13 TRHR SLA2 CRYGN LARP1B CYP2A13 CEND1 ZNF804B NPAP1 NPIPB7 NR1I2 ZNF572 PKD1L1 SDS GIPR
HLF ARL9 CSMD3 EXT2 PATL2 MINDY4 PSTPIP1 INHBE CDH23 EYA4 ZNF431 RPSA GJC2 TIGD3 IQCJ FTL CCNL2 TBC1D28 TG SLCO2A1 ODC1 SLC2A5 TRPC4AP OR1C1 CSGALNACT1
SSUH2 ADAD2 RHOV ODR4 MYO1H VANGL1 FCRLB RTN4RL1 PADI4 LEKR1 RAD9A GC CENATAC H3C13 KRR1 IGF2 PCDHB4 MKNK2 STPG4 SPATA31H1 IFFO1 METTL16 CD70 SLC2A2 ERICH5
ESRRB CNN3 RUMY3 RRAD SVEP1 ICAM1 CCL3 ARC POLK CAPN9 ARHGEF37 SMC2 PTK6 SCNN1G NFKBIZ TMIGD2 AGBL1 MAIP1 CXCL14 MT1F CCDC71 DUSP10 B3GNT9 DCAF12L2 TCEANC
FAM161B ZNF141 CCDC170 OR2AG1 RASSF8 GCGR ECRG4 ABITRAM P2RX1 QPCT SLC47A2 SLC37A2 PRSS3 ABHD11 CD247 NFE2 RAI1 RGPD6 PIERCE2 MAG DNAH1 VAV1 GRP ANGPT4 C5orf58
CLNK SPNS2 TMEM156 RBBP7 EXTL3 GHRL SLC2A9 EPHA5 FANK1 SLC26A7 CHD5 ZNF548 TANGO6 TSTD2 SOX6 DPRX ATP12A TKTL1 LRRC26 S1PR5 FAT2 BOLL LY6S FRMD1 CD160
KLF5 GRM2 ADCY10 MAFF DYNAP COLQ CXCR2 IL10RB PARP15 TULP2 FYRD1 LTBP2 FPR3 CNN1 RNF112 KCNK1 PNMA8A DRC1 TNFRSF10B TENT5D GADL1 ADORA1 RAB27B SOX8 UPK1B
GAPDHS CD96 CTF1 HAVCR2 MKX PPP1R37 LPAR5 CLEC19A PDZD9 GARIN2 DNAJC22 TRDMT1 CD200R1 RSPH6A SPATC1 NIM1K ZIM3
